K562 DIVALPROEX SODIUM 10NM 24H
Homo sapiens, Enrichr library Sciplex Drug Perturbation Signatures 2025

Set type: genes differentially expressed after treatment with a drug or compound
Resource: https://jaspar.elixir.no/

Up-regulated or higher (499):
AAK1, AASDH, ABCC1, ACD, ACOD1, ACSM3, ACVR1, ADAMTS14, ADD1, AFMID, AGO2, AHI1, AIG1, AK6, AKIRIN1, ANAPC16, ANAPC7, ANTXR2, AP1G1, AP1S2, AP2S1, APOLD1, ARHGAP15, ARHGAP21, ARHGEF11,
ARHGEF6, ARID3A, ARID4B, ASH1L, ASXL1, ATL3, ATP6V0A1, AURKAIP1, AVL9, BACH2, BAZ2A, BICD1, BRIP1, BTRC, CALR, CALU, CANX, CAPNS1, CAPRIN1, CAPZA1, CAPZB, CARD11, CCDC138, CCDC91, CCSER2,
CD58, CDC123, CDC42BPA, CDCP1, CDK13, CDK6, CDKAL1, CELF2, CENPB, CEP104, CEP250, CEP43, CHPT1, CLASRP, CLIP2, CLTA, CMAS, CMBL, CNOT6L, CNST, CNTNAP2, CNTRL, COMMD1, COPA, CORO1C,
CPEB4, CRADD, CREB1, CREM, CRPPA, CSNK2A2, CSPP1, CTDSPL2, CTPS2, CUX1, CWC22, CWC27, CYP20A1, CYTH3, DAGLB, DCAF10, DCAF5, DCAF6, DCP1A, DDI2, DDX10, DDX42, DEGS1, DENND4A, DESI2,
DGKH, DGLUCY, DHTKD1, DIAPH3, DNAJC16, DNAJC2, DNM2, DNPEP, DYRK1A, ECHDC1, EEF2, EIF3A, EIF3E, EIF4G1, EIF6, ELMOD3, ELOVL6, ELP4, ENO1, EP300, EP400, EPB41, EPC2, EPS15L1, ERC1,
ESRRB, ETNK1, EXOC4, EZR, FAM178B, FAM193B, FANCA, FAR1, FAU, FBXL13, FBXO11, FDFT1, FDPS, FKBP8, FOXK1, GAB2, GALK2, GALNT10, GDA, GDI2, GFPT1, GIPR, GLE1, GMIP, GNB1,
GOLGA4, GRAP2, GRB10, GSK3B, HBG1, HBZ, HECTD4, HEPH, HIPK2, HLCS, HNRNPLL, HNRNPM, HOMER2, HS2ST1, HSF1, HYCC2, ICE1, IGBP1, IGF2BP2, IGF2BP3, IGSF1, INTS7, INVS, ITCH, JARID2,
KAT2B, KCTD9, KDELR1, KDM2A, KDM3B, KDM4C, KIAA1958, KIDINS220, KIF13A, KIF13B, KIF5B, KMT2B, LARS1, LASP1, LDAF1, LDLR, LETM1, LHFPL2, LIN54, LNPK, LOC112694756, LONP1, LRIF1, LRP10, LTBP4,
MACROH2A1, MAD1L1, MAN1A1, MAN2A1, MAP4, MAP4K3, MAP4K5, MARCHF3, MARCHF7, MARCKSL1, MAST2, MBNL1, MBTPS2, MCM4, MED13L, MED14, MED23, MELK, MESD, MFSD2B, MICU1, MLEC, MLLT10, MLXIP, MMAB,
MORC2, MPG, MRPL1, MRPL4, MRTFA, MTG2, MTMR12, MTPN, MYCBP2, MYLIP, MYO1D, MYO1F, MYO9B, NAE1, NBAS, NCLN, NCOA1, NDFIP1, NELFA, NEMF, NFAT5, NFATC3, NFX1, NIBAN1, NIPBL,
NLRP1, NOL11, NPEPPS, NRF1, NSD3, NSF, NT5C3A, NUCB1, NUCB2, NUDT3, NUP153, NUP210, NUP43, NUP98, OSBPL9, P4HA1, PARP4, PCDHB16, PCMT1, PCMTD1, PCNX4, PCSK6, PDHX, PDLIM7, PDS5A,
PDXK, PEAK1, PHF19, PHKA2, PHTF1, PHYKPL, PI4KA, PIBF1, PIGL, PIKFYVE, PISD, PKD1, PKN1, PLAGL1, PLD3, PLIN3, PLK1, PLOD3, PMS2, PNPLA8, POLE, POLK, PPHLN1, PPP2CB, PPP4R1,
PPP6R2, PREX1, PRKDC, PROS1, PRP4K, PRPF8, PRR11, PRRC2C, PSMA1, PTBP1, PWWP2A, R3HDM2, RAB10, RAB27A, RAB2A, RAB5A, RABL6, RAD54L2, RALA, RAP1B, RAPGEF1, RAPGEF2, RBFOX2, RBM10, RBM15,
RBM39, RBM4B, RBM6, RBMX, RBPJ, RC3H1, RC3H2, RCOR1, RERE, RFX7, RHEB, RIC1, RIC8B, RLF, RNF111, RNF138, RNF168, RNF19A, RNF24, RNGTT, RPAP2, RPL32, RPL9, RPS18, RPS21,
RPS6KA3, RPS8, RSRP1, RTTN, RYBP, SAFB, SAFB2, SAMD4A, SARS2, SBF2, SCAP, SCMH1, SEC24A, SEL1L3, SEPTIN7, SESN1, SFSWAP, SHPRH, SIPA1L1, SLC11A2, SLC1A4, SLC1A5, SLC23A1, SLC25A16, SLC25A21,
SLC25A25, SLC33A1, SLC38A10, SLC44A5, SLMAP, SMAD2, SMAD5, SMARCA4, SMARCB1, SMARCC1, SMG6, SMIM44, SMURF2, SNRPC, SNRPD3, SNX14, SNX6, SOAT2, SOD2, SON, SORBS1, SORCS1, SORT1, SOS2, SPAG9,
SPATS2, SPATS2L, SPCS3, SPIDR, SQSTM1, SRFBP1, SRPK2, SRSF4, SSH2, SSR2, STIM2, STK24, STXBP5, STYXL1, SUGT1, SUMO2, SYNGAP1, SYNJ2, TANGO2, TBC1D22B, TBL1XR1, TBXAS1, TECPR1, TESK2, TET3,
TFPI, TGFB1, THUMPD2, TIMM23B, TIMP1, TLE3, TLK1, TMBIM6, TMEM116, TMEM165, TMEM167A, TMEM245, TMEM248, TMEM41A, TMEM41B, TMOD1, TNRC18, TOP6BL, TOR1AIP2, TOX4, TP53BP1, TPGS2, TRA2A, TRRAP, TTC28,
TUBA1B, TUSC3, TXNRD1, UBE2J2, UBE4B, UGGT2, UGP2, UHMK1, UPF2, USP3, USP34, USP4, USP45, USP48, VEZT, VMP1, VPS29, VPS37A, VRK3, WAC, WAPL, WNK1, WNT5B, XKR3, XPO5,
XPR1, XRCC2, XRRA1, YEATS2, YIPF4, YLPM1, YWHAE, ZC3H4, ZC3HAV1, ZDHHC17, ZFAND3, ZFC3H1, ZFYVE27, ZFYVE9, ZGRF1, ZMPSTE24, ZMYND8, ZNF121, ZNF124, ZNF292, ZNF609, ZNHIT1, ZSCAN5A, ZXDC

Down-regulated or lower (500):
GLUL, PNKP, PSME4, PPA1, AKR1A1, CNKSR3, FTL, H3-3B, ECE1, NME7, NUSAP1, TYW1, CAMKMT, UXS1, ENSA, SPTBN1, ASCC3, PUM1, SRSF7, RPS14, IGF2R, MCM9, NUP214, GGA2, MEIS2,
RARS2, PKN2, PCDH9, NCAM2, FLNB, BAZ1A, FARS2, SLC35F5, RBL1, BTF3L4, NCOA2, PABPC1, CHD1L, HBE1, KHDRBS1, ZEB2, ABCB7, SERINC5, TMEM87A, GPBP1, RO60, LONP2, MRPS31, MCU, USP32,
RPL28, PARN, TFRC, PNISR, DENND1A, SPPL3, TRAPPC12, AGPS, RPLP0, SLC10A7, FOXN2, BIRC6, ANO10, PPP2R2A, PRKD3, SND1, ARHGAP11B, RPN2, PARVB, ACBD6, UBR4, TAOK3, TRIM5, MXI1, RSL24D1,
SLC39A6, PLCL1, PPME1, WWC2, MAML2, RPL13A, GYPE, HBS1L, ADAMTSL4, PARD3B, MINDY3, SLC39A10, EIF2AK2, KIF14, PLCD1, SLC25A37, FAM13A, HP1BP3, SLC39A11, RFX3, HNRNPR, ZBTB20, HSPA5, PGAP6, DARS1,
UBE2O, TRPM7, PRKCA, TOP2A, ZNF562, CHD9, LRBA, HDGF, IRF2BP2, KIF20B, EFTUD2, PA2G4, DBT, DLGAP3, ZHX3, NSRP1, KDM5C, OCIAD1, RBM20, RHAG, AK2, POLR1A, PPARGC1B, NBEAL1, PTPRC,
RSL1D1, COX7A2, DNAJC9, CCDC6, MEIOB, ETV6, LARP1, SLC25A2, TTBK2, CNOT4, AGAP1, CTBP2, DTL, SETX, SUPT3H, ATP1B3, HSPA9, QRICH1, BPTF, WWP1, EYA3, FLOT2, PDSS1, TET1, LRRC8B,
SSBP2, RSBN1L, RPS12, TMEM59, TNFAIP8, WDR12, AK1, PTBP3, BZW2, ERGIC1, ZNF394, MBD5, MAPKAP1, NSMAF, CDC27, FBXO17, PELI1, PRKCSH, MKLN1, UTRN, AP2M1, ACSL3, FHIT, CMTM4, RBBP5,
TAF3, RABEPK, GAPDH, UBR3, PIP5K1C, TGOLN2, CTSH, WDR45, DIDO1, TBL1X, GLG1, RPSA, STRBP, TRIM27, MTMR14, VPS72, FANCC, STRN3, SNRPD2, WRN, SLC25A1, CCP110, ERO1A, NUMB, LIMA1,
MAP3K5, EFCAB14, SFT2D1, NOL9, NSD1, KIF15, SEC24C, SEMA3A, POLH, KATNBL1, FANCD2, SLC7A11, PRDX5, JMJD1C, HMG20A, DDX39B, BHLHE40, MIB1, ACOT9, FGF13, VCL, DPM1, NCKAP1, GOSR1, DCAF12,
TAF2, CLASP1, TTC27, GART, TPM4, LARP4B, RPLP2, KDM5B, FAM171A1, DIAPH1, SOS1, GPC5, PSMD1, JAK2, PFKFB3, SRRM2, RAD9A, ERI3, RNF217, H2AC6, GLYAT, KRT8, KIF2C, CPED1, FAM234A,
TNPO2, SLC2A1, SAMSN1, BRCA1, EZH1, MZT2A, EIF5B, SLC20A2, DNAJC6, HSP90AA1, PACRGL, CEP85L, NUP160, ABCC5, OGA, ADAMTS3, KAT6A, HIVEP1, PRKCB, PRKCI, LTN1, MCAM, HUWE1, DNMT1, MFAP3,
CLOCK, DNAJC5, TAOK1, NIPSNAP2, OLA1, WDR27, PDZD8, IARS1, NR2C1, HNRNPD, PHTF2, PSPC1, KANSL1, ERCC8, AFG2A, UBA52, NFYC, TP53BP2, TMC6, KHDC4, CADM2, LRRFIP2, PMEPA1, ZNRF1, TSLIG1,
CMSS1, UCK2, GATD1, UBE2D3, MSH2, TENT2, ATAD5, RPL12, RPS5, THEM4, BBX, PICALM, FYCO1, MMS22L, RPS4X, CALN1, GNAQ, AFF1, ASXL2, TBC1D32, MITF, ACTG1, RSRC1, SETD5, KANK2,
ZNF276, HM13, TRAPPC8, NCOR1, VWDE, KIF11, NEBL, ANKRD17, TBCE, DNAJC1, NFIA, MYO3B, PRR16, KLHL23, RPLP1, NUP205, ABL2, NLN, GLRX3, UPF3B, HMBOX1, NEDD4, RPL15, FAM13B, NAV1,
HSP90AB1, CEP295, LCOR, KDELR2, PROSER3, PRR14L, USP42, ABHD2, PTGES3, CD46, SLC19A1, ESCO1, RCC1, KMT2A, BABAM2, SBNO1, VOPP1, RHD, CDC14A, RPL11, APTX, RPL22, DCBLD2, UBP1, TTC7B,
FOXP1, SLC38A1, RESF1, LRP12, EIF3I, BDP1, FBXL18, SLC2A3, CLIC1, LDHA, SLC25A3, ARL15, BMP2K, MACF1, AZIN1, ZFPM2, TCERG1, TMEM164, SNRNP70, TPX2, MEF2C, ABHD5, KMT5A, MED12, PKIB,
SETD2, CDK12, S100PBP, PHACTR4, KIAA0232, MTA3, NCALD, MTOR, SLC35D4, ARID2, DHRS3, AKAP8L, PRKAR2B, SEC11A, DDX56, MPHOSPH6, MOB3B, UBE2B, AGAP3, RPTOR, OXCT1, THRAP3, FRS2, USP33, TNIK,
TMEM131L, ATF6, AFDN, MPHOSPH8, CTNNA1, KMT2E, UBR5, CCT3, OSTC, SFPQ, PHKB, MTCL2, PTPN12, DIP2A, EPRS1, XRCC5, CCNI, ZBTB38, DHCR24, BTBD7, RPL30, ZNF675, TRMT10B, VPS13B, RSU1,
INTS9, VPS35, ARGLU1, ATP2C1, ZNF277, TEAD1, ABCA7, FAM168A, MTHFR, SCN9A, ERC2, JAK1, TNRC6B, FTO, FSCN1, ACSS2, CFAP161, PEX14, ZBTB35, PANK3, CDCA5, MRPL13, LIMD1, GMPR, PTP4A2,
ASPM, PTPN2, VTI1A, EIF2B3, MAPK1, NAP1L1, PSMD5, EXOC6, SLC3A2, SMYD3, PIEZO1, BCL2L1, UVRAG, GGA3, SRP54, GNGT1, MAP4K4, COASY, RPS23, TRIM66, SNX5, ADPGK, SIK3, AP2B1, BAZ1B
